BRD-K24496482_SB590885_HS578T_3_h_3.33_um
Homo sapiens, Harmonizome dataset LINCS L1000 CMAP Signatures of Differentially Expressed Genes for Small Molecules

Set type: small molecule perturbation
Association: gene-small molecule associations by differential expression of gene following small molecule perturbation
Measurement: gene expression by L1000 assay

Increased expression (32):
- 1060P11.3
- APOD (apolipoprotein D)
- APOE (apolipoprotein E)
- CLDN3 (claudin 3)
- DEPTOR (DEP domain containing MTOR interacting protein)
- DUSP5 (dual specificity phosphatase 5)
- DUSP6 (dual specificity phosphatase 6)
- EGR1 (early growth response 1)
- GUSBP11 (GUSB pseudogene 11)
- GUSBP3 (GUSB pseudogene 3)
- HBB (hemoglobin subunit beta)
- HSPA6 (heat shock protein family A (Hsp70) member 6)
- JUN (Jun proto-oncogene, AP-1 transcription factor subunit)
- KLF6 (KLF transcription factor 6)
- LDHB (lactate dehydrogenase B)
- LYN (LYN proto-oncogene, Src family tyrosine kinase)
- MSX1 (msh homeobox 1)
- NQO1 (NAD(P)H quinone dehydrogenase 1)
- NRGN (neurogranin)
- NTRK2 (neurotrophic receptor tyrosine kinase 2)
- PPP3CA (protein phosphatase 3 catalytic subunit alpha)
- RHOB (ras homolog family member B)
- RRAGD (Ras related GTP binding D)
- SCGB2A1 (secretoglobin family 2A member 1)
- SKIC8 (SKI8 subunit of superkiller complex)
- SLC2A3 (solute carrier family 2 member 3)
- STS (steroid sulfatase)
- STX1A (syntaxin 1A)
- TKT (transketolase)
- TNC (tenascin C)
- UCP2 (uncoupling protein 2)
- ZDHHC11 (zDHHC palmitoyltransferase 11)

Decreased expression (38):
ADRB2, PPP1R3C, ID3, HOPX, DDX3Y, SIRT3, RPS4Y1, PBX1, DICER1, BCHE, KRT23, CADM1, SPP1, KIF5C, CD59, FEZ2, STC2, RSBN1, NRIP1, KDM5D, PRKCH, IFITM2, TNS3, EFEMP1, SNX7,
RNF167, SEMA3C, MN1, ATP1B1, EIF1AY, DMD, CREB1, CD9, ADGRG2, SLIT2, LMO4, PLOD2, IFITM3
